# BF-63-NG22_0.1uM

Organism: Homo sapiens
Source: Harmonizome dataset NIBR DRUG-seq U2OS MoA Box Gene Expression Profiles
Set type: drug perturbation
Association: gene-drug perturbation associations by differential expression of gene following drug perturbation
Measurement: gene expression by RNA-seq

Dose=0.1uM, Tankyrase 2 (TNKS2) Inhibitors;Tankyrase 1 (TNKS1) Inhibitors targeting TNKS, TNKS2 (Novartis, 2726824)

Increased expression (2):
GNAS, JPT1

Link: https://pubchem.ncbi.nlm.nih.gov/compound/2726824
